CPC014 HEPG2 6H-BRD-A06929388-10.0
Homo sapiens, Enrichr library LINCS L1000 Chem Pert

Set type: genes differentially expressed after treatment with a drug or compound
Resource: https://clue.io/

Up-regulated or higher (59):
ACO2, ADH5, AGK, AMZ2, ANKRD12, ARPC2, ASAP2, ASRGL1, ASXL2, ATP2C1, CAPZA2, CCHCR1, CCL25, CCNA2, CD81, CDHR1, CLN3, CMAS, CREB3L1, CRYGB, CYLD, CYP2W1, DICER1, DNAI2, DNASE1L1,
DVL1, EP300, ERLIN1, GAS2, H2BC8, HEBP1, HEMK1, HLF, HLTF, HNF4G, HSP90B1, JPT2, KBTBD2, KIF5C, LAP3, LOXL1, MELK, NR3C1, NUP214, OLFML2B, PCDH7, PHGDH, POLR2K, PTK2B, PYCR1,
RAC2, RAP1GAP, REEP5, SH3BP5, SLC5A6, SYNGR3, SZRD1, TP53, XYLB

Down-regulated or lower (37):
- NPBWR2 (neuropeptides B and W receptor 2)
- CAPNS1 (calpain small subunit 1)
- EGFR (epidermal growth factor receptor)
- COX7C (cytochrome c oxidase subunit 7C)
- ANAPC5 (anaphase promoting complex subunit 5)
- PMP22 (peripheral myelin protein 22)
- FH (fumarate hydratase)
- EPS8 (EGFR pathway substrate 8, signaling adaptor)
- PRR16 (proline rich 16)
- CPA2 (carboxypeptidase A2)
- EID1 (EP300 interacting inhibitor of differentiation 1)
- SHC1 (SHC adaptor protein 1)
- CLN3 (CLN3 lysosomal/endosomal transmembrane protein, battenin)
- CACNA1I (calcium voltage-gated channel subunit alpha1 I)
- ITGB4 (integrin subunit beta 4)
- ASMT (acetylserotonin O-methyltransferase)
- AZI2 (5-azacytidine induced 2)
- APLNR (apelin receptor)
- BAHD1 (bromo adjacent homology domain containing 1)
- ERVMER34-1 (endogenous retrovirus group MER34 member 1, envelope)
- CAPRIN1 (cell cycle associated protein 1)
- FAM234B (family with sequence similarity 234 member B)
- BBIP1 (BBSome interacting protein 1)
- COPE (coat protein complex I subunit epsilon)
- EPB41L1 (erythrocyte membrane protein band 4.1 like 1)
- KRT31 (keratin 31)
- ITGA2B (integrin subunit alpha 2b)
- IDH3G (isocitrate dehydrogenase (NAD(+)) 3 non-catalytic subunit gamma)
- MTCL1 (microtubule crosslinking factor 1)
- BCAT1 (branched chain amino acid transaminase 1)
- ADK (adenosine kinase)
- PDLIM1 (PDZ and LIM domain 1)
- MAP1LC3B (microtubule associated protein 1 light chain 3 beta)
- HFE (homeostatic iron regulator)
- JADE2 (jade family PHD finger 2)
- CD7 (CD7 molecule)
- CTTN (cortactin)
